Organism: Homo sapiens
Source: Enrichr library Ligand Perturbations from GEO
Set type: genes differentially expressed after treatment with a ligand
Resource: http://www.ncbi.nlm.nih.gov/geo/

Up-regulated or higher (264):
ABCC2, ACSL5, ACTL9, ACTR3C, ADAT2, ADH4, ADH7, ADORA3, AKAP4, ANKMY1, ANKRD30BP3, ANPEP, APOL6, ARL4C, ATP13A3, ATXN7L2, BMAL2, BPIFB3, BTG1, C1QTNF3, C5orf46, CA2, CACNG2, CALHM4, CASP7,
CCDC78, CCL26, CD180, CD36, CD44, CD55, CDC45, CELA2A, CFAP44, CFD, CFI, CHPF, CHRNA7, CHST5, CHTF8, CKMT2, CLK4, CLLU1-AS1, CLUH, CSPG4, CTSC, CUTC, CXCL1, CYB561D2, CYP1B1,
CYP21A2, CYP2B7P, CYP4F2, CYTIP, DEFB1, DGAT2, DHX35, DNASE2B, DPP9, DPYD, EGLN3, EHD3, EID3, EML5, ENGASE, ERAP1, ERAP2, ERVMER34-1, FABP4, FAM230B, FAP, FLJ11710, FLJ25694, FLJ44838, FLJ46010,
FLJ90680, FTMT, FXN, GAD2, GALNT7, GCNT2, GCNT3, GCNT4, GDPD5, GLYCTK, GOLGA2P9, GOLGA6B, GPC6, GPR141, GPR162, GUCA1C, HBEGF, HOXD11, HP, HSPA7, HTR1D, ID2B, IFIT3, IGF2BP2-AS1, IL13RA2,
IL15RA, IL1A, IL7R, ITGB1BP2, KCNE3, KCNK13, KDM8, KIAA0040, KIF27, KITLG, KLHL18, KLHL30-AS1, KLHL33, KLK13, KRT23, KRTAP10-5, KTN1-AS1, LBP, LGALS4, LHFPL5, LHX8, LINC00115, LINC00189, LINC00671, LINC00852,
LINC00921, LINC01124, LINC02870, LOC100132099, LOC284023, LOC645752, LRAT, LRFN4, LRRC31, LRRC4C, LRTM2, LTA4H, MAP1S, MED9, METRNL, MFSD6L, MIR134, MIR152, MIR183, MIR191, MIR21, MIR222, MIR509-3, MOP-1, MSRB3,
NABP1, NFE2L3, NHSL1, NLGN4X, NPM3, NRAP, NUFIP1, OPRD1, OR10K2, OR10W1, OR2B2, OR2T27, OR2Z1, OR4D11, OR4K5, OR4P4, OR51Q1, OR8G1, ORM1, PACC1, PALMD, PAPSS2, PARP14, PCDH20, PDCD1LG2,
PDZD4, PGLS, PLEKHS1, PLXDC2, PMAIP1, POU2AF2, PPARG, PPP4R1L, PRICKLE3, PSMB9, PSME1, PSME2, PXMP4, RASSF6, RBM46, REG3A, RETREG1, RFX4, RIGI, RLBP1, RNF19B, RNU4-1, RNU4-2, RUNX2, S100A7,
SCARNA7, SCARNA8, SELP, SEMA3A, SERPINB13, SERPINB3, SERPINB4, SERPINB7, SFRP1, SH2D7, SIDT1, SIGLEC15, SLC22A4, SLC22A5, SLC26A2, SLC28A3, SLC36A2, SLIT2, SLITRK2, SNORA62, SNORA73A, SNORD116-4, SNORD13P2, SNORD14C, SNORD1A,
SNORD25, SNORD6, SNRPD2P2, SOHLH2, SOWAHC, SPATA16, SPATA41, SPIC, SPIN2B, SPINK6, SPINK7, SREBF1, ST6GAL1, SUGT1P3, SUPT20HL2, SYT15, TAFA1, TAS2R39, TENM2, TFPI, THBS1, TIPE2, TMEM220, TNC, TNFAIP6,
TNIK, TNS4, TOP3B, TP63, TPK1, TRGV7, TRIM31, UBALD1, VHL, WDR36, XCL2, XDH, ZNF648, ZNF705A

Down-regulated or lower (336):
CYP4A11, ZNF701, AHNAK2, TDRKH, FKBP11, ZNF821, FAM187A, MIR429, SC5D, BFSP1, GSTA4, CASP14, ANKRD20A11P, C1orf162, IFT88, P2RY2, FLVCR1-DT, LAMC2, CEP162, KRTAP19-5, LINC02901, ADGRL3, SFR1, DOCK8, MRGPRG,
FRMD3, PIGQ, BRMS1L, ZNF816, ZNF559-ZNF177, LOC729164, OR3A1, FMN1, OR2A5, MAP2, IL18, ZNF321P, STC1, SNORA70, KRTAP4-3, ASB4, BNIP3, ZNF382, CCDC146, TEX101, BNIP3L, SPATA31D5P, LOC442132, LCN2, VPS18,
BAHD1, PRLR, SNORD116-21, NCOR1, LOC100506571, NMRK1, RXFP1, PART1, RASSF3, SULT1E1, KLRC4-KLRK1, TMPRSS7, GPX2, LPAR6, OTOR, NT5E, PBOV1, CCDC92, MALL, SACK1A-AS1, ANKRD20A19P, PCK1, HEPH, C10orf55, C1orf116,
FLJ16171, BTLA, PLEKHA3, LOC100129648, PLOD2, GABRR2, GAGE2E, LY6G6C, LOC441233, KLK6, WIPI1, OLFM3, CD24, MT1DP, FHIP1A, SNORA55, CCN1, ZNF204P, PLAC8L1, KLF8, ZNF594, PLEKHM1, SYTL2, ZNF845, HNRNPCL1,
OR10A2, EFL1, LOC100506242, SLC5A1, MTNR1B, ST8SIA6, ERP27, CARD6, TENT5A, RPEL1, FLJ38379, USP27X-DT, ASB16-AS1, MIR31HG, PHEX, SNORA70B, WNT8A, CALCRL, SULT1B1, ZNF252P, CTSV, ARHGAP44, ZNF343, ZNF487, ADAMTS12,
COX8C, ABRA, TPTE2P6, AFAP1-AS1, TSHZ2, B4GALT6, DKK1, MCTP1, CEP170P1, OR1S1, CHAC1, OR2T34, GLT8D2, FOLH1, KDELR3, CYP4Z2P, OR8U9, REPS2, IGFBP3, ZNF181, MTHFS, FLJ44896, CLDN14, FLJ45832, CLCA2,
TSPAN1, MMP3, LINC01559, CEACAM6, LIX1, ZNF600, PSMG4, PCLO, IL1RN, TGFB2, ANKRD20A3P, TNFRSF9, POF1B, TMSB4X, CEACAM21, NEFH, FBXO32, C4orf50, SCNN1G, OR56B4, SCOC-AS1, CCNA1, LOC441666, LCE2C, LOC100134822,
LOC646471, SLC1A1, ITPRID1, RNF113B, SPRR2A, GABRP, IGHM, SPARC, NKAPP1, TMEM229A, GEMIN8, EXOC3-AS1, LOC647983, GXYLT2, PECAM1, MSGN1, VLDLR, ZNF519, MIRLET7C, RFPL4A, FLJ11292, PAGE2B, SMO, GHR, CCT6B,
CTSE, RNF152, BAK1, MRGPRX3, KRTAP20-4, DLGAP1-AS1, FAM43A, ARHGDIB, CLDN8, ASB9, HPGD, BIN3-IT1, CYP4Z1, ATG10, CA5BP1, ACKR2, SLC36A3, ANKRD20A1, RBMY2EP, NUPR1, CLCA4, SPATA31E1, GLYATL2, STAC2, OR8S1,
SFTPD, RSPH4A, PNLIPRP3, TREM1, PCDHB14, LGALS16, TEX9, LMO3, ANXA3, RAB42, ZNF737, CCDC26, TMEM45A, ANKRD20A9P, FAAH2, CSGALNACT1, RAB1C, PHACTR2, LOC728024, P4HA1, GUSBP4, CCDC112, MGP, PLCB1, DYNAP,
AMZ2P1, MSRB1, MAFF, BSN, ANKRD20A8P, GRIK2, C8orf48, CFHR2, ZNF750, B3GALT5, BORCS7, LPXN, GIMAP7, OR2T10, CHPT1, CCDC80, SLC14A2, OIT3, LINC00654, CEP126, SLITRK6, AQP7P1, CYP4F11, KRT34, MME,
DOK5, UCA1, CDC14A, CCDC178, SPTSSB, OR9H1, SLC9A9, CEACAM5, CCDC142, LOC100130924, LOC286297, SNORD61, H4C14, MSL3B, BBS10, GSTA2, C1S, KRCC1, LOC157740, SLC22A12, PRSS23, TMEM217, FIBIN, SH3PXD2B, LEMD1,
BCO2, CP, PID1, DPY19L2P2, OK/SW-CL.36, AGR2, SCEL, OR56A5, HES3, ERV3-1, ZNF540, ZNF587B, ANKRD20A2P, ARHGEF6, LGALS9, ANKRD20A12P, CYBRD1, BEX1, ODF2L, LOC554206, PCDHA11, PLA2G7, VTCN1, ZDHHC14, H4C15,
LINC00575, SNORA28, ANKRD20A4P, SNX29P2, MBOAT2, AKAP12, FRMD8, NEBL, INHBA, SPRR1B, AZGP1

Set: Interleukin-13_human_Breast cancer - MCF10CA1a cell line (pLKO-shIL13RA2)_GSE57677_ligand:243
Study: GSE57677
